Met knockout mouse GSE4451 sample 2002
Mus musculus, Enrichr library Gene Perturbations from GEO

Study: GSE4451
Set type: genes differentially expressed after knockdown, knockout, mutation or overexpression of the named gene
Resource: http://www.ncbi.nlm.nih.gov/geo/

Up-regulated or higher (294):
1110008E08Rik, 1110059G02Rik, 1700022E09Rik, 1700040B14Rik, 1700092C10Rik, 2900041H08Rik, 2900079G21Rik, 4921511E18Rik, 4930538L07Rik, 4930586H24Rik, 4930592I03Rik, 4932437C15Rik, 9030625G05Rik, 9530097N15Rik, Aass, Abca3, Abca8b, Abcb4, Abhd4, Abhd6, Acaa1a, Acaa2, Acad11, Acot10, Acot9,
Acox1, Adh1, Adk, Akap13, Akr1c14, Alas1, Aldh1a1, Aldh1a7, Aldh1l1, Aldh6a1, Aldob, Alpl, Als2, Anpep, Aox1, Apoc3, Apoc4, Arhgap6, Arsk, Asb7, Ascc1, Asgr1, Asns, Ass1, B2m,
Baat, Bdh1, Bnip3, Bsn, C4bp, Ca3, Caly, Cat, Cavin2, Cbr1, Cbr2, Ccdc138, Ccl2, Ccl6, Ccl9, Cd164l2, Cd81, Cdh11, Cdhr5, Ceacam2, Ces2g, Chp1, Chrna1, Clip1, Clpx,
Cmbl, Cnn2, Col1a2, Commd3, Cpt2, Creb3l3, Crot, Cryz, Csf1, Cyb5a, Cyp2a4, Cyp2d26, Cyp2e1, Cyp4a12a, Cyp4a14, Dbi, Ddah1, Ddc, Ddit4l, Decr1, Deptor, Dexi, Dhcr7, Diaph3, Dipk2a,
Dpp4, Ech1, Echdc3, Echs1, Egfl6, Egln3, Emd, Endou, Entpd5, Epb41l3, Epha7, Ephx1, Ephx2, Ethe1, F10, F13b, Fabp1, Fasn, Fbp2, Fcgrt, Fmo5, Fut2, Fzd7, G6pd2, G6pdx,
Galnt3, Gbe1, Gcdh, Gclc, Gclm, Gm17449, Gm8096, Gpam, Gpcpd1, Gpnmb, Gprc5c, Grb14, Grip1os1, Grm2, Gsta1, Gsta2, Gsta3, Gsta4, Gstm2, Gstm3, Gsto1, Gstt1, Gsx2, H2-M2, H2az2,
Hamp, Heph, Hgd, Hjv, Hoxa10, Hsd17b8, Idh1, Idua, Inmt, Insig2, Itga7, Itpripl1, Jund, Kctd17, Mpp1, Klhl22, Krt23, Kynu, Lce6a, Lgals3, LOC75771, Lurap1l, Ly6d, Maf, Magee1,
Maoa, Map3k5, Marchf3, Mbnl1, Med13, Mgst1, Mpc1, Msra, MSZF78, MSZF81, Mt1, Mtarc1, Myadm, Mybl1, Nadk2, Nap1l3, Nat8f5, Nckipsd, Ndst2, Nfe2l2, Nfic, Nfyb, Ngfr, Nnmt, Nodal,
Ntng1, Nudt12, Nudt13, Paox, Papss2, Paqr9, Parp14, Parva, Pcdhb15, Pdk2, Pdxp, Pex11a, Pfn3, Pgd, Phkg1, Phyh, Pigk, Pigr, Pik3r1, Pipox, Pitpnb, Pnpla8, Ppan, Prdx3, Prdx6,
Prelid2, Prkci, Prxl2b, Rbp1, Resf1, Retreg3, Rhd, Rhobtb1, Riok3, Rnf125, Rnf186, Robo1, S100a6, Sack1d, Sat1, Saxo6, Scd1, Selenbp1, Selenbp2, Sema4g, Serpina3c, Sfxn1, Sirpa, Skap1, Slc10a2,
Slc2a2, Slc38a3, Slc43a3, Slc44a3, Slc67a1, Slirp, Snord23, Sntb1, Sorbs2, Spopl, Sqor, Stmn1, Sult2a8, Tac1, Tap1, Tdrd3, Tef, Tesk1, Tgm2, Tlr9, Tmem147, Tmem176a, Tmem19, Tmem254, Tmem37,
Tnnt2, Lcp1, Tpk1, Tpm2, Trim7, Ttpa, Ttr, Ubd, Ube2d3, Ube2i, Ucp2, Ugt2b1, Upk2, Vav1, Vldlr, Vwa5a, Wdfy3, Wwc1, Zfp1000

Down-regulated or lower (306):
1600017P15Rik, 1700001G01Rik, 1700003F12Rik, 1700010L13Rik, 1700015P03Rik, 1700016K05Rik, 1700021A07Rik, 1700041G16Rik, 1700057D03Rik, 1700099I09Rik, 1700100I10Rik, 1700108I11Rik, 2010008C14Rik, 2310003N18Rik, 2310043L19Rik, 2700001H16Rik, 2810032G03Rik, 3300005D01Rik, 4921518B13Rik, 4930412E21Rik, 4930432F03Rik, 4930455M05Rik, 4930500A05Rik, 4930511A08Rik, 4930528J18Rik,
4930551I23Rik, 4932434E15Rik, 4933409F18Rik, 4933409L14Rik, 4933432I09Rik, 4933436F18Rik, 5330423I11Rik, 5730409K12Rik, 9130230N09Rik, Abcg8, Acvr1, Adgrl1, Airn, Ak8, Alg14, Apbb2, Apoa1, Aqp1, Arl4a, Arpc1b, Asb12, Ascl2, Atf6b, Avp, Azi2,
B230206L02Rik, B230207M22Rik, Bcl11a, Bmp8b, Btc, Btg1, C030006N10Rik, C030037F17Rik, Calr, Camk2g, Capn2, Ccl28, Ccng2, Ccr1, Cd14, Cd63, Cdca4, Cdh1, Cdyl2, Chic2, Ciao2b, Cish, Clcnka, Cldn6, Clec4g,
Clic1, Coq10b, Csnk2a1, Ctbp2, Cttnbp2nl, Cul3, Ddx39b, Defa29, Defb29, Dennd1c, Denr, Desi2, Dnajc3, Dnase1l3, Dock5, Dusp1, Duxf3, Dynll1, Dyrk3, Eaf1, Eea1, Egr1, Ehd4, Eid3, Eif4a1,
Elapor1, Ell2, Enpp3, Epg5, Epha2, Ero1b, Etfdh, Ets1, Etv6, Exosc10, Fabp5, Ferry3, Fhl1, Fhl2, Fkbp11, Fmnl2, Foxq1, G0s2, Galnt7, Gatm, Gcsh, Ggct, Gins2, Gjc2, Gldc,
Gm11149, Gm16867, Gm3336, Gm6034, Gng10, Gnl2, Gpalpp1, Gstm4, Guca2b, Gys1, H2al1m, Herc4, Hgsnat, Hip1, Hmga1, Hnrnpu, Hsd17b6, Hsp90b1, Hspa4, Hspa5, Ier2, Ifit2, Igdcc4, Igkv3-9, Immp2l,
Inpp5k, Ints13, Itga3, Itgav, Kdm5b, Kera, Khdc4, Kin, Klf9, Klra10, Kmt5b, Krt12, Ksr1, Las1l, Lce1h, Ldlr, Leprotl1, Lfng, Lix1, Lmbr1, Lrp10, Lrp5, Lrrc4, Luc7l, Lxn,
Magohb, Map4k5, Mapk3, Mapre1, Mboat2, Med29, Med6, Mfn1, Mia3, Mir17hg, Mrap, Mrgpre, Mrps12, Mrto4, Msmo1, Mtx1, Mul1, Myo1b, Myt1l, N4bp1, Naif1, Nck2, Nedd9, Nfatc3, Nipal1,
Nrp2, Nudt16l2, Nup107, Nxt1, Odc1, Ogfod3, Or10p22, Panx3, Pde1a, Pdia4, Pdia6, Pdlim7, Pex5, Phlda1, Pkmyt1, Plaur, Plet1, Pmepa1, Pold1, Ppp1r15a, Preb, Prkar1a, Prr27, Ptger1, Ptges2,
Ptprn2, Pyy, Rab12, Rab19, Rabif, Rad54l2, Rdh10, Cck, Rnf11, Rnf19b, Rnf215, Rpl13a, Rtn4, S100a16, Saa3, Samsn1, Scn1b, Sdk2, Sdr39u1, Sec24b, Serpina3i, Sertad2, Aig1, Sfr1, Sgms2,
Spp1, Siglec1, Ska1, Slc1a5, Slc25a37, Slc25a46, Slc35b1, Slc68a2, Slc8b1, Sltm, Smad4, Smim14, Smtnl1, Smurf2, Snora74a, Snord13, Snord3a, Snord88c, Soat1, Socs3, Stat4, Stpg3, Stra6, Sult1e1, Syne2,
Tas2r103, Tbc1d1, Tcim, Tex101, Tex30, Tgfbr2, Tgif1, Timmdc1, Tiparp, Tmem41b, Tnfrsf12a, Tnk2, Tpbpb, Tpd52, Tpi1, Ttc5, Tubb3, Tubb6, Ube2j1, Ube2v2, Ubr4, Usp46os2, Vill, Vwa1, Wdr31,
Wnt9b, Wsb1, Xirp2, Zc3h12a, Zdhhc2, Zmynd8
